# CRCGN013_HEPG2_24H:C03

Organism: Homo sapiens
Source: Harmonizome dataset Carcinogenome Chemical Perturbation Carcinogenicity Signatures
Set type: small molecule perturbation
Association: gene-small molecule perturbation associations by differential expression of gene following small molecule perturbation
Measurement: gene expression by L1000 assay

4-nitroanthranilic acid 10.15 um perturbation at 24 h in HEPG2 (Carcinogenome)

Increased expression (17):
- NUDT9 (nudix hydrolase 9)
- RRS1 (regulator of ribosome synthesis 1)
- SRC (SRC proto-oncogene, non-receptor tyrosine kinase)
- LOC122526780 (uncharacterized LOC122526780)
- HERC6 (HECT and RLD domain containing E3 ubiquitin protein ligase family member 6)
- CCDC85B (coiled-coil domain containing 85B)
- HDGFL3 (HDGF like 3)
- CCNF (cyclin F)
- DNMT3A (DNA methyltransferase 3 alpha)
- RPP38 (ribonuclease P/MRP subunit p38)
- PKN1 (protein kinase N1)
- BACE2 (beta-secretase 2)
- ZBTB44 (zinc finger and BTB domain containing 44)
- NVL (nuclear VCP like)
- HSPA6 (heat shock protein family A (Hsp70) member 6)
- MMP1 (matrix metallopeptidase 1)
- DDX42 (DEAD-box helicase 42)

Decreased expression (15):
LDHD, IARS2, ANKRD10, DNAJA3, DHRS7, TM9SF3, MAP7, FGFR4, TCTN1, WASHC4, UBE3C, CAB39, ST6GALNAC2, CCNB2, SLC7A5
